CPC017 A549 24H-fit-10.0
Homo sapiens, Enrichr library LINCS L1000 Chem Pert

Set type: genes differentially expressed after treatment with a drug or compound
Resource: https://clue.io/

Up-regulated or higher (70):
BATF, BMAL1, CFAP45, TM4SF1, CLCN7, ATXN10, CDK4, DNMT3L, CAST, PMAIP1, GUF1, ABL1, CTSE, MSH6, CCL17, ARHGAP28, PIGF, LMX1B, AOX1, RAB31, EPRS1, GNB5, DTL, GPR12, HUS1,
DSG2, CHRDL1, ASPN, DLGAP1, NAXD, NR0B2, GHR, CDC20, NOS3, BUB1, FRMPD1, EP400, CCND1, CRISP1, PHKA1, GPATCH1, CLTA, CBFA2T2, CHRND, IGHM, ASB4, DIPK2B, COL1A1, NOTCH1, GNAI3,
CA12, CCL8, ALOX5AP, STUB1, GMNN, CLPX, PROM1, CR2, CDK2, NPRL3, IL16, CBLL1, DLGAP4, DNAJC9, GFAP, TBC1D1, BTF3P11, CIZ1, ERAP1, CIAPIN1

Down-regulated or lower (17):
ABCF2, ACAD8, ADCK2, ADCY2, DUSP1, EAPP, EIF4ENIF1, GABRR2, GCAT, GDI2, GPLD1, MAMLD1, NRG1, SMG7-AS1, TAFAZZIN, ZNF862, ZNF91
